GSTA2
Homo sapiens, Enrichr library LINCS L1000 CRISPR KO Consensus Sigs

Set type: genes differentially expressed after knockdown, knockout, mutation or overexpression of the named gene
Resource: https://maayanlab.cloud/sigcom-lincs/#/Download

Up-regulated or higher (248):
JAG1, MSLN, PTN, CXCL10, EFR3A, CTSB, PPFIBP2, SPIB, MICAL1, KCNJ16, TMX4, ACD, STXBP6, TMEM35A, AUH, CD53, SLC2A3, KRT18, SORBS2, LPXN, FAM13A, MAL, FDX1, MSMB, GPRC5A,
GBP1, RGS13, TKT, SLC16A5, MTMR11, ATP9A, CEACAM7, PDE4A, PLAC8, BTG3, NANOG, VAMP1, SFRP1, SLC25A46, GBP2, GNAS, KRT15, DMD, SRPX, SMCO4, GM2A, SIRT3, TOX, HGF, XPO7,
RNF128, INPP5F, MFGE8, TCN1, UBE2L6, PLAAT4, PDE8B, ST6GAL1, GSPT2, ICOS, HEY1, SAMSN1, HOXB2, IFITM3, ALDH1A1, COL5A2, LOXL2, PAK3, TMEM255A, HLA-F, CTSE, FXYD5, LPAR6, CNN2, STOM,
MMD, IFI16, FXYD3, ELF1, CXCL13, DIPK1A, MEIS2, PARN, EHBP1, PSMB8, OLFM4, SLC2A1, STS, SERPINA1, MXRA7, ZFAND5, IKBKE, PGBD5, PLLP, PDZD2, SPARC, NLRP2, IGFBP6, SCNN1A, UTP14A,
PLAAT3, PCNA, JCHAIN, ADD3, NID1, SLC6A8, DNAJA3, EFEMP1, ANPEP, MAGEA3, WIPF1, KRT13, SHC1, SRGN, SERPINB9, CAVIN3, SCPEP1, GABRP, TNFSF10, GPX1, OAS2, ORC1, SMC1A, MSN, LAMB1,
RBP4, MID1, DSTN, CFB, ISL1, CMPK1, CLDN10, PNMA2, FN1, TMT1A, COX7A2, HSPA1A, MET, TFCP2, PLTP, SCD5, BSG, MUC5B, SLC25A6, L1CAM, CHP1, MAN1C1, LUM, IFIT3, WFDC1,
RFX5, MAGEA6, KRT7, GPI, ID3, BST2, POU2AF1, WASHC4, IGSF3, SOX11, LGALS3, MS4A3, FGA, LGALS3BP, MUC5AC, KCTD12, IFI44L, ASAP1, GSTP1, HLA-DPA1, PRNP, CYP4B1, MAGED1, RPS27L, AKAP12,
TLE4, MIA, HLA-B, RGS1, NR2F1, AKT3, CETN2, ENGASE, ARHGDIB, JAM3, CX3CL1, EIF2S3, ALDH9A1, RBPMS, PHC1, CD70, CTSC, FEZ1, HILPDA, LAMC1, GPNMB, SPOCK1, C7, COL4A6, CIAPIN1,
SPRR3, ARNT2, KIF20A, ADI1, PRDX2, PRKCA, LTF, AVPI1, CDH19, MDFIC, ALDH3B1, TGM2, MOXD1, MAF, PMP22, FGFR3, TRIM22, AXL, FBLN1, COL9A3, BCAP31, STAP1, PHLDA1, PNMA8A, IRAK3,
ADAM19, S100A10, CHEK1, CD74, MAMLD1, GPX4, COL6A1, RGS4, SLC16A4, GABRE, MCAM, LRRN3, HK2, SH3BGRL3, RBM34, PLS3, MX1, IFI27, C3, LIMA1, PSCA, CD40, TNS3

Down-regulated or lower (243):
ABHD6, ACKR3, ACTA1, ACTC1, ACTN2, ADGRA3, ADGRF5, AGTR1, AHNAK, AIF1, AKR1C3, ALCAM, ALDH1A2, AMDHD2, AP1M2, AQP1, AREG, ARG1, ARHGAP29, ASCL1, ATP2A1, ATP2A3, ATP2B1, AZGP1, BID,
CALCRL, CALML3, CALML5, CASP10, CD1E, CD300A, CD36, CELF1, CHRNA1, CKM, CLDN3, CLEC3B, CLGN, CLIC1, CLIC2, CLIC5, CLU, CMTR1, COQ8A, COX6A2, CPE, CPVL, CRABP2, CSRP3, CXCL1,
CXCL3, CXCL5, CXCL8, CYB5R1, DDAH1, DDAH2, DHCR7, DIRAS3, DKK4, DLK1, DNAJB6, DNAJC12, DSC1, DSP, DUSP13B, ECI2, EFNB2, EIF1AY, EMP2, EMX2, ENO3, ENPEP, ENPP1, ENPP4, EPHA4,
ERBB4, EREG, ERMP1, ESR1, F12, F2RL1, FABP4, FADS2, FBXO3, FCER1A, FCN1, FERMT2, FLG, FLNC, FOXA1, G0S2, GALNT10, GBE1, GLB1L2, GREB1, GSTM3, GUCY1A1, GUCY1B1, HBB, HBS1L,
HCK, HEBP1, HMGB1, HOMER1, HOPX, HP, HSD11B1, HSF2, HSPA2, HSPA4L, ICA1, IFRD2, IKZF1, IRS1, IRX5, JUP, KCNE4, KLHL41, KLK5, KLK6, KRAS, KRT23, LAT2, LMO2, LPCAT1,
LRCH4, LST1, MACROD1, MAP3K5, MAP7, MAPT, MB, MBP, ME1, MED13L, MEF2C, MGAT4A, MLF1, MMP3, MYBPC1, MYBPC2, MYH1, MYH2, MYH3, MYH7, MYL1, MYL2, MYOT, MYOZ2, NAV3,
NBPF10, NFATC3, NKG7, NOTCH2NLA, NOTCH3, NOVA1, NUP107, OLFM1, OXTR, P4HA1, PALLD, PDCD2, PDLIM3, PDPK1, PERP, PF4, PID1, PKP2, PLA2G2A, PLA2G4C, PLAAT1, PON3, PPBP, PPM1A, PPP1R14B,
PRR7, PTGS2, PTP4A3, PYGM, RAB25, RAP1GAP2, RB1, RBP1, RCAN1, RFC5, RNASE1, RNF146, RPS4Y1, RRAGD, S100A9, SCGB1D2, SCGB2A2, SCUBE2, SGCG, SLC38A1, SLC39A6, SLC47A1, SLC7A11, SLN, SMPX,
SPARCL1, SPON2, SPRED2, SPRY1, SPRY4, SRSF10, STEAP1, SVIL, TBC1D9, TDO2, TEX30, TFF1, TFF3, TGFBR3, THBS4, TIMM22, TM7SF2, TMEM14B, TMEM38B, TNFAIP6, TNNC1, TNNC2, TNNI1, TNNI2, TNNT1,
TNNT3, TOM1L1, TPBG, TPM3, TRAPPC8, TSPAN12, TSPAN7, TSPYL5, TTC39A, TTN, TXNDC9, TXNIP, TYROBP, VPS13A, WIF1, YBX3, YEATS4, ZIC1
